# AB-63-UJ99_0.1uM

Organism: Homo sapiens
Source: Harmonizome dataset NIBR DRUG-seq U2OS MoA Box Gene Expression Profiles
Set type: drug perturbation
Association: gene-drug perturbation associations by differential expression of gene following drug perturbation
Measurement: gene expression by RNA-seq

Dose=0.1uM, Jak1 tyrosine kinase inhibitor;Jak3 tyrosine kinase inhibitor (Novartis)

Decreased expression (2):
- MAGED1 (MAGE family member D1)
- NNMT (nicotinamide N-methyltransferase)
